# LPHN2 knockdown 96h A375

Organism: Homo sapiens
Source: Enrichr library L1000 Kinase and GPCR Perturbations
Set type: genes differentially expressed after knockdown, knockout, mutation or overexpression of the named gene
Resource: https://clue.io/

Up-regulated or higher (300):
DENR, APOOL, CMA1, DTNA, IFNA6, SPMAP2, ZNF816, MAGEB3, MADCAM1, MTNR1A, AGAP2, DNAH3, GRIN2A, ANGEL1, SLC36A1, MEF2D, FAM106A, DNAAF8, GRPR, SLC25A22, SLC4A5, TMA16, RBM12B, FOXH1, GPN2,
TAF6L, TNRC6B, OR2B2, GNL3LP1, RFX3, UBE2O, EDDM3A, MAGIX, INTS9, EXTL3, MCAT, PCDHGB6, PROSER1, DMRT1, SPARCL1, GMIP, ANKRD7, OSBPL2, LOC729164, STK25, LILRB5, NPDC1, MTHFSD, C22orf46P, PPP1CC,
WASF3, USPL1, GNAI1, SCMH1, LILRA1, TEX41, MTRF1L, KLHL27, PRPS1L1, LRCH1, PIAS2, ZNF668, ADAM18, IRX4, MTMR7, EIF3E, LAS1L, MTNAP1, TOP3A, VEZT, SOX9, KNL1, SLC35F6, IFNA16, ROCK1,
FNBP4, CALD1, RRH, CRKL, KDM6B, KCNMB3, RIMS1, GOSR2, DESI1, COPS5, NBR1, PPP1R37, POU4F3, PMS2P3, BNIP1, HCG9, TNR, ARHGEF4, NLE1, KIF26B, ADAM30, GSG1, HRC, KRTAP9-9, TRIM45,
FBLN2, VAV3, FKRP, MRPL41, FBXL14, TNPO3, SP4, ADCYAP1R1, WSCD2, CCNA1, CTRL, CUL1, CELF1, ASMT, LIN7A, COBL, IVD, TSSK2, CBX2, UPF2, AICDA, KCNJ5, PRPF31, TBX1, SPG21,
GABRB2, KRT12, ATXN3L, IRF5, GFPT1, KIR2DL4, LOC80054, INO80D, TMEM74B, NCDN, SOX12, GAD2, ZNF674, XRCC6, CLK3, TREX1, MYBBP1A, DIAPH3, CUL7, TTYH1, TCL1B, DOCK3, IFNA2, TASL, NUP43,
BMP5, FGD1, MAPK4, LINC00574, TECPR2, ENTREP2, KIR2DL1, ATXN2L, HLCS, USP27X, KIR2DS4, PNLIP, CELP, PRKAR1A, CYP2A6, PPFIA2, DOT1L, DPEP1, EFCAB6, KRTAP2-4, CPLANE2, SNX1, RNF32, SNRNP70, TNFRSF1B,
IFT57, CACNG2, PIWIL2, THPO, TRIM14, ENOSF1, LOC100272228, GPR37L1, ULK4, RNF17, LINC00339, TACR1, TRIM5, PACC1, NCOA2, SHANK2, ZXDB, CDSN, GGTLC2, OR7C1, SLC9A5, LOC51145, ZBTB24, MEAK7, NFE2L1,
NSD1, RUNX1T1, ZNF768, DOCK6, ALPP, PRRC1, SH2B1, C22orf31, MLLT1, DNAH2, HSP90AB1, CNBP, PPP2R5E, KIR3DS1, GID4, IFNA21, ARGLU1, CLDN11, TSR1, TAS2R16, ART1, RAB3IL1, ATP8B3, GGA1, PLA2G10,
MMP11, DYNC1I2, ARFGEF2, LLGL1, GLRA2, BAIAP2L2, MSN, APC2, LRRC14, FUT9, PALLD, CTNNA1, PRKN, GSTCD, EPCAM, ZNF197, ULK1, MYT1L, NOCT, NUFIP1, CAMKV, SRRT, ST8SIA2, WRAP53, AGRP,
DRP2, VPS53, SSBP1, H2AC13, TCL1A, KHDC4, BTRC, PCDHA5, SPIDR, MFSD11, ATXN2, COLQ, ZNF667, KLF10, OR3A1, ZCWPW1, PPP4R4, STAC, NPHP1, RNPS1, GNG12, TTLL5, PRM1, KDM2A, UBE3A,
TNFSF4, TAS2R3, OGFRL1, GRK4, WDR41, NGRN, AOC2, POM121L2, ANGPTL8, CCZ1, ADPRH, PRMT2IP, PCDH11Y, DNAH9, KCNQ4, LOC647070, RPL23AP7, CTIF, RUSC2, CAV3, FOXRED2, SERHL2, TRIM66, ZC4H2, HIF3A

Down-regulated or lower (300):
DOLPP1, TMPRSS6, STUB1, MTSS1, CALU, C11orf58, PSMB8, BPY2, ZW10, PUS3, RNPEPL1, KLF3, SOX14, DNAJC22, ATP2B3, CDH20, TXNDC15, NBL1, ZBED5, PROC, ZNF257, SNTB2, DBP, EMP2, EPB41L1,
POLR3E, NEMP1, OR1G1, KRT83, PHEX, TWF2, OR3A2, UBXN4, CDK13, SUMO3, HCRTR1, N4BP2L1, TP53AIP1, RAD54L2, TRIM29, RNFT2, TSPAN4, UCP3, RPL9, PPP1R3D, ASPSCR1, PYGL, PADI4, NR3C1, LTBP2,
STAG1, FUT5, ASTE1, STK38L, PRR14, GTF2A2, HADHA, CYB561, KCNQ3, ZCCHC14, GFOD2, DEF8, COL13A1, ZNF419, SIRT5, MSH3, FOXL1, RPL29, EEF1G, FOXN3-AS2, ARMC8, FAM168A, RAB2A, CACNG1, DNM1L,
MCM6, TBX6, CRYBA1, ZC3HAV1, GRTP1, LDAH, ACSL6, SUOX, BAZ2B, BCAM, HTR1D, RGS6, CAPN10, CRCP, ATOH1, RPS4X, STYK1, OLR1, TXNDC9, GNB5, LY96, RND3, LOC100505650, ARSB, THOP1,
PRKCI, ING4, PEX1, KCNH1, ACAD10, ASAH1, LIMK1, TUBA8, TCHH, CORO2A, CCDC82, ATF2, CCDC59, EEF1E1, ITGAE, PCIF1, MYO19, CFAP410, TBC1D15, SPACA1, MYO7B, POLR3F, MYH15, PTDSS1, ACTR1B,
NDUFAF7, KIAA0408, VPS13D, APBA2, MAPK1IP1L, MSX2, ANK1, KCNV2, PLA2G3, PSMB1, FZR1, C8A, CUX2, HK1, RITA1, FAF2, ARHGEF28, WHR1, BLVRA, ADD2, HDGF, FBP2, PDE12, PRSS22, NDUFAF5,
MEGF6, KLHL20, PBOV1, NUP210, INVS, ANKRD49, IP6K1, GNPAT, B3GNT1, ADAM10, FLT3LG, GLUD1, SMC2, HGSNAT, SEPTIN7, RALB, KLF1, SH3GL1, TMEM144, HLA-DQB1, WNT11, ABCC6, HOXA6, KIF22, ASIC2,
SLC25A12, ZNF639, GABARAPL2, CLDN4, APPBP2, GPR85, HECA, VAMP4, NUBPL, PTPN12, GFI1B, ZDHHC18, RPS15, LMTK2, ACTL6B, AQP7, RAB33B, STRN, MCF2L2, USP19, C9orf78, ADCY10, MAPRE3, AVEN, UFSP2,
GET3, IGKV4-1, HCG26, GRIK3, FAM13B, ANXA2P1, KRTAP5-9, ZNF518A, CD1A, RBM15B, CD160, FRMD8, CRADD, DARS1, DNAJC24, URB2, MOSPD3, CD28, ABI2, PAPOLG, SLC4A10, SPSB3, ATF7IP, SNRNP27, MMP20,
RPAIN, GNE, ZBTB14, ILKAP, LINC02249, IFT52, LOC100131298, EPB41, DIAPH2-AS1, DALRD3, CASP6, PPP2R5A, ERMAP, S100A5, ALG12, CSF2RA, SLC24A1, CYP4A11, SPTB, GLG1, HNF1A, SCARF1, HDAC3, ZER1, RAP1GDS1,
CNTN6, SRD5A1, LRP10, STAG3L4, FLRT1, CKAP4, GNRH1, SEC31B, TIMM10B, SZRD1, SIPA1, FUBP3, RBM12B-AS1, BCOR, MLYCD, PTH, CLEC1A, HOXD12, CLEC2D, TMBIM4, LSM7, HROB, P2RY6, CTPS2, LIN37,
CYP21A2, KRT85, CPN2, RPA2, PCDHGA11, BTN1A1, MRPS10, SQSTM1, BORCS6, TRD, ALOX12, ENG, INTS5, COX8A, ZNF671, EIF4EBP1, APP, NFATC2IP, OAS1, DHTKD1, POLE, UNC45A, RAB3A, RPS15A, RPE65
